Set: Myc OE mouse GSE10954 sample 184
Species: Mus musculus
Database: Enrichr library Gene Perturbations from GEO
Study: GSE10954
Set type: genes differentially expressed after knockdown, knockout, mutation or overexpression of the named gene
Resource: http://www.ncbi.nlm.nih.gov/geo/

Up-regulated or higher (333):
Hnrnpf, Cd14, Snx7, Calcrl, Rheb, Ywhaq, Dhx15, Sema3c, Glud1, Gm19579, Gm13363, Cd44, Rps10, Actg1, Cdc50b, Errfi1, H2ac23, Anapc5, Xpo1, Mbnl1, Stag2, Fhl1, Ighg2b, D17H6S56E-5, Rhoj,
Exph5, Cdc42, Csde1, Spcs2, Itpripl2, Mtpn, Aldh1a7, Foxf1, Atp1a1, Rpl3, Pgrmc1, Rpl12, Sdcbp, LOC100048552, Rpl22, Gucy1a1, Gm4596, Psmd8, Spop, Myc, Srsf1, Ybx3, Rap1b, LOC100503055, Rpl32,
Rab7, Ppa1, Tgoln1, Itga8, Gde1, Morf4l2, Pgk1, Prnp, Ep300, Rbm7, Rac1, Gucy1b1, Eef1a1, Vim, 2410006H16Rik, Capza2, Csrp1, Rpl17-ps9, Adh1, Cct5, Zfp36l1, 1200015M12Rik, Osbp, Scarb2, Hdac1,
1200016E24RIK, Dusp6, Atp11a, Slc25a3, Txnip, Eif2s3x, Ddx3x, Qrich1, Acat1, Scd1, Iqgap1, Ubl3, GM20253, Rpn2, Hnrnpab, AW549877, LOC100503721, Rps2, Fat1, Gps1, Atp5f1b, Eif3c, H3f3a, Gm8225, Hsp90b1,
Tapbp, Dusp1, H2az1, Ptprb, Anxa4, Gm12508, Nckap1, Pabpc4, Selenop, Amd1, Sh3bgrl, Rtkn2, Vwa5a, Gm10709, Hnrnpu, Tcp1, Ldha, Cldn18, Eif3d, Tmed2, Emp2, Nedd4, Cyp2b10, LOC433053, Eif5,
Hspd1, H3f3b, Iglc3, Tuba1b, Usp10, Tns1, Ranbp9, Zc3h14, Hnrnpa0, Vapa, G3bp2, Hsp90aa1, Eif4b, Rpl4, Mal2, Ier2, Fasn, Tmbim6, Hsp90ab1, Ppp4c, Kif5b, Ghitm, Fermt2, Pdha1, Sdc1,
Npc2, Rpl19, Pecam1, Rpl36, H3f5, Dstn, Cnbp, Lap3, Lyve1, Aplp2, Npm1, Timp3, Hacd3, Rad21, Ifi205, Srsf5, Clic4, Gpx4, Ptma, Pcmtd2, Itgb1, Cct6a, Cd24a, Ighg, Atp5f1a,
Hmgb1, Fndc3b, Hc, Lrrk2, Rpl7, Mob1a, Eef2, Jak1, Rpl22l1, Trf, Itga6, Cavin2, Akr1c14, Cyc1, Eif4a1, Vcp, Cat, Clint1, Eef1g, Nars1, Tspan2, Tspan13, Jchain, Arf6, Lbr,
Slc29a1, E430024C06RIK, Rpl10a, Copz1, Tcl1b3, Add3, Pi4k2b, Efemp1, Rpl18, Msn, Pcbp2, Ctnnb1, Itih4, Rps8, Sqstm1, P4hb, Pum1, Selenbp1, Eif5a, Pdia3, Ctsh, Emb, Mtm1, Serp1, Arl6ip1,
Impdh2, Rpn1, Fbxl5, M6pr, Naxd, Asah1, Dcn, Col4a1, Gclc, Ifngr1, Tacc2, Eif3k, Ppic, Cd9, Cav2, Suclg2, Eif3a, Capzb, Atp1b1, Rpl34, LOC630855, Uqcrc2, Paics, Sf3b1, Oat,
Rps12, App, Macf1, Canx, Stt3b, Rpl17-ps10, Rhoa, Mrfap1, Atp8a1, Ogn, Cct2, Hsd17b4, Scd2, Cyp2s1, Hnrnph2, Nop10, Rfk, Rpl15, ADSS, Gm2223, Hmgn2-ps1, Cggbp1, Mbnl2, Cd36, Gm2710,
C4b, Naca, Clu, Rack1, Tsc22d3, Bzw1, Uso1, Ptprf, Rbbp7, Ubc, Ran, Lamp2, Tpm3, Tmt1a3, Gm5526, Alcam, Snrpd2, Ncoa4-ps, Sgk1, Oga, Gdi2, Iglc2, Tjp1, Pcna, Dag1,
Actr3, Smad4, Rpl7a, Srsf6, C3, Trappc8, Prkar1a, Tgtp1, Krt19, Smurf2, Iglv1, Sp3, Psap, Wwtr1, Eif4a2, Rpl6, Itpr1, Idh1, Ccni, Rab18, Pakap, Smim15, Hadh, Nfkb1, Vdac1,
Laptm4a, Serinc1, Pabpc1, Ube2d3, Clptm1l, Fmo2, 3930401B19Rik, C1qbp

Down-regulated or lower (267):
Egfl7 Atp6v0c Fxyd5 Arpc3 Trir Crip2 Myh9 Pdcd5 Sat1 Rpl27a S100a10 Myl7 Gnai2 Bag1 Ost4 Rplp1 Tbca Wfdc2 Podxl Ifitm1 Chia1 Lcn2 Thbd Ndufa6 Pebp1
Cyp2f2 Ndufb3 Rpl37rt Ndufc1 Sh3bgrl3 Gstm1 Igfbp7 Higd2a Dbi Tns2 Cdc42bpg Nupr1 Col4a2 Sec61g S100a8 Fth1 Atp5pf Dynll2 Atp5pd Ndufv3 Uba52 Polr2k Ndufa12 H2-T23 GM3601
Rps23 Pcdhga10 Anxa5 Hcfc1r1 Prdx5 Rpl41 LOC100044627 Map1lc3a Bgn Ndufb7 Psmb7 Gm3150 Lamp1 Igfbp2 Prr13 Bpifa1 Aplnr Elovl1 Wbp2 Scgb3a1 Gimap4 Ly6e Arl3 Foxj1 Agpat4
Cfl1 Rps27rt Tma7 Scnn1a Ppib S100a6 Prelp Cnn2 Mlf2 Ndufs6 GM19558 Iscu Psmb6 Cfap126 Sdc4 Cd74 Selenok Gm6788 Emp3 Tagln S100a11 Cryab H2bc22 Lgals1 Cyb5a
Ndufa3 Sema3g Akap12 Tmem176a Drap1 Nfkbia S100a9 S100a4 Higd1c Mfap4 Ier3 Ifi27l2a LHFP BC028528 Ifitm3 Sod1 Igkv6-23 Nherf2 Srp14 Ndufa1 Sem1 Isg20 H2bc4 Pdlim2 Tgfb1i1
Calr Crip1 Vat1 Nedd8 Fcer1g Cetn3 Sftpd Tyrobp Tpt1 Ctla2a Dpt Tmt1a Ly6a Igkv6-25 Myl12a Rpl14-ps1 Tax1bp3 Polr2l H2-Aa Rabac1 Lrrc8a Myl9 Capns1 S100a13 Ear2
Ighg1 Ablim3 Tbcb Ccl5 Gstp1 Sftpa1 Ramp2 Arln Sftpb Pltp Ecscr H2-Eb1 Gng5 Gpx3 Ndufb10 Uqcrb Scgb3a2 Egr1 AU040972 Calm1 Ubxn1 Vti1b Rps14 Gabarap Scgb1a1
Atp5mk Ftl1 Alox5ap Rps18-ps6 Icam2 Dad1 Rps24 Adgrf5 Ltb Actc1 Hspb1 Uqcrh Cox17 Drc12 S100a16 Cyb5r3 Tmem212 Ypel3 Rpl21 Fkbp2 Ccl21a Phlda1 Edf1 Gng11 Snhg8
Chmp2a Ndufa2 Uqcr11 Ehd4 Tle5 Septin4 Pdpn Cox6c Rras Actn4 Gstm2 Ace Coxfa4 Ndufa5 Plvap Atp5me Gm6402 Gm4076 Rpl23 Mapk3 Rtl8a Mgp Rps13 Snrpe Tomm6
Sparc Gpihbp1 Rplp2 Chchd10 Krt80 Id1 Aldh1a1 Arhgdia Gprc5a Chchd2 Snx3 Alas2 Aqp1 Tmsb10 Tppp3 Hba-a2 Ifitm2 Kdelr2 Ctdsp1 Ppp1r14a Tnnt2 Ift43 Rpl38 Tcf21 Ca4
Spock2 H2-Ab1 Ear12 Inmt Rpl39-ps1 Tmem256 Smdt1 Krtcap2 Fabp5 Gm12191 Atf5 Cnn3 Cd99 Selenow Ager Esam Vamp8
